Organism: Homo sapiens
Source: CM4AI KOLF21J CRISPRi Gene Perturbation Atlas, Harmonizome

Up-regulated genes (215):
AADACL4, ABCB11, ADAMTSL2, ADCYAP1R1, ADGRG1, AFAP1L1, AGR3, AGXT2, AKR1B15, AMER2, AMER3, AMPD1, AMY1A, ANKRD1, ANO2, AP5S1, APOC4, AQP3, ARMC5, ART1, ARVCF, ASB17, ATRN, BACE2, BAIAP3,
BHLHA9, BTLA, BTN1A1, C5, CACNA1C, CACNA1S, CATSPERZ, CCDC112, CCDC116, CCDC154, CCN4, CCR3, CDH5, CEACAM20, CELF3, CES4A, CFAP206, CFAP65, CHRFAM7A, CIBAR2, CIMIP2A, CLEC20A, CLEC4D, CMPK1, CPHXL,
CYBB, CYP26C1, CYP4A22, DIPK2B, DOK7, DRD5, EHF, ESPNL, FAM153A, FAM193B, FAM90A12, FGF3, FOXD1, FOXN2, FOXR1, FXYD2, GABRD, GABRR2, GATA3, GBP4, GBP6, GCM2, GLDN, GNG13, GNG8,
GPR101, GREM2, H2BC1, HACD4, HAVCR1, HEATR9, HIGD2B, HTR3B, IL10RA, IL1R2, IL22RA1, INPP5K, ISL2, ITGA10, ITGB2, ITIH4, IZUMO3, KCNJ5, KDM1B, LDHC, LGI1, LHX2, LOC114841035, LPAR5, LRRC19,
LST1, LYNX1, LYVE1, MAB21L1, MAG, MAPK8IP2, MC4R, MFSD6, MKRN3, MRPL3, MS4A6E, MSANTD5, MYF6, MYH1, MYH6, MYH7, MYLK2, MYOZ2, NAA80, NDC1, NEDD1, NFIB, NIM1K, NKX2-2, NPBWR1,
NUTM2B, NYAP2, OLAH, OLIG1, OOSP1, OSBPL7, PCDH12, PCDHA3, PCDHA7, PCDHB1, PCDHB11, PDCD1LG2, PDILT, PDK3, PGBDF, PIGT, PIK3R6, POMC, POP5, POTEJ, PTPN22, R3HDML, RAD1, RAD52, RASGEF1C,
RBBP8NL, RBMXL3, RNASE6, RPEL1, RS1, SAMD5, SBF2, SELENOK, SERHL2, SETSIP, SFTA2, SFXN1, SGCA, SIGLEC11, SIX6, SKOR1, SKOR2, SLC17A8, SLC26A1, SLC2A5, SLC9A3, SMIM35, SPATA31G1, SPDEF, SPDYE2B,
SPRR2A, SRGN, SST, STAP1, STING1, STKLD1, TAF7L, TAS2R13, TBC1D10C, TBX21, TCERG1L, TGM7, THBD, TLX3, TMEM156, TMEM219, TMEM33, TMPRSS4, TNFRSF14, TPPP, TPSG1, TTC38, TTYH1, UGT2B4, UNC93A,
VCX3A, VIT, VSTM1, VWC2L, WDR19, WDR87, WNT7A, ZAR1, ZBP1, ZC3H12D, ZCCHC12, ZFAND4, ZMYND19, ZNF205, ZNF717

Silenced gene: NAT14
